# CPC004 PC3 24H-cycloheximide-10.0

Organism: Homo sapiens
Source: Enrichr library LINCS L1000 Chem Pert
Set type: genes differentially expressed after treatment with a drug or compound
Resource: https://clue.io/

Up-regulated or higher (166):
TCF12, HOXA10, EI24, ZWINT, GPR22, RAE1, CEP76, NPAS2, PSPH, ANKEF1, REEP4, GTF2E2, GOLGA2, TAF1A, UBQLN2, NUBP2, FFAR3, GART, DLGAP4, GPBP1L1, BAG4, GZMA, CASP6, CPB2, ACAP1,
NPC1, ITCH, URI1, NFIB, CLCN7, SOX11, HNF4G, UBE2C, F7, PKP3, CRIM1, AK2, GPR63, CPT1A, AP2S1, HOMER2, ABCB8, BAP1, ASIC2, PPP1CC, PHKB, EPS8, ABCA6, TAF6, GABRA6,
CALU, FGF5, ODR4, ABCF2, CENPS, ATP2B1, ATPAF2, PAK1, CCDC59, TBC1D1, LINC00597, APOF, EDEM3, PKLR, GYPA, TSKU, DCAF11, CDKN2D, HTR3A, AIF1, NABP1, RASGRP2, CLN8, HEMK1, FLT1,
JPT2, EXOSC4, CHMP4A, PNP, CD59, GBP1, AQP1, CCND2, ARL4D, PPIL2, CRAT, PLCB3, IGFBP1, BTN2A2, CSNK2A1, CSF2RA, RAB3GAP2, GNG5, CTSZ, DYRK2, ABCA5, APOE, GRIA4, CSTF2T, C1orf116,
ABHD2, GABRB3, ACAN, CAPG, DPP6, DPM2, CDH6, C11orf71, RAD50, DHX40, HDAC2, SPEN, HGFAC, AOC4P, NIPSNAP2, CREB1, CRYGB, C1QA, C1QB, ANGPTL2, FOXF1, SZRD1, HUS1, GPR107, PWP1,
EN1, FBXO9, ITGB1, ARID1A, AACS, REG1CP, CFH, TMEM97, BTF3P11, GAD1, OGFOD3, KIF20A, AMDHD2, CXXC1, DSN1, CHD7, TANC2, H2BC4, POLE2, VAPB, KIF5C, NPEPL1, CISD1, ADAMTS7, NPRL3,
IL16, ADCYAP1, ATP2B3, CKB, ENDOU, LPGAT1, P4HA2, PRCP, NALF2, CXCR5, COL1A2, ARHGAP28, CALML3, EDA, ARHGAP35, FOXO1

Down-regulated or lower (181):
AAGAB, ACO2, ADD3, ADGRE3, ADO, AIF1, ALDH9A1, AMOT, APC2, ARHGAP26, ARL3, ASAH1, ASAP3, ASB4, ASS1, ATF1, ATP5MG, ATP6V0E1, ATRX, ATXN2, AURKA, AVIL, B4GALT4, B4GALT7, BCKDK,
BCL10, BFAR, BFSP2, BICD2, BIRC2, BLNK, BLOC1S1, BMP7, BNC2, BSCL2, C19orf53, CAPN6, CCL8, CCND1, CD163, CD164, CD24, CD55, CD81, CD86, CDC16, CDH18, CEACAM4, CEACAM5, CELF2,
CENPC, CEP85, CHD3, CHN2, CIAPIN1, CIZ1, CLEC11A, CLEC1B, CLTA, COL8A1, COPB2, CRISP2, CRISP3, CRTC3, CRY2, CSH1, CSPG4, CTSD, CTSE, CYP1A1, DECR2, DHRS2, DIMT1, DLK2, DPY19L1,
DR1, DSP, DTYMK, DUOX2, EFCAB14, ELK4, EMC8, EML3, EPB41L2, EPHB1, EPRS1, EVA1B, FAM182B, FAM53B, FBXL6, FBXO11, FGFR3, FIS1, FRMPD4, FZD1, FZD7, GABRP, GABRR2, GALR1, GNB5,
GPATCH8, GPR161, GRN, GTF2H3, H2BC8, HEBP1, HESX1, HFE, HNRNPH3, HOXD10, HSPA13, HSPH1, KAZN, KCNK7, KDSR, KIFBP, KIT, KRT31, KXD1, LAGE3, LYRM1, MAN2B1, MAPKAPK2, MELK, MVB12B,
NMT1, NPRL2, NPRL3, NRAS, NUP133, PHGDH, PIK3R3, POLG2, POLR1HASP, PRB1, PREP, PSMB10, PSMC6, PTGER4, PTK2, PTPRC, PVRIG, PYY, RECK, RETREG2, RFC2, RITA1, RNPS1, RPS6, RRP8,
RUVBL1, SH3BP5, SNCA, SNTB2, SRC, STAT5B, SUGCT, TEDC2, TGFBR2, TMEM258, TOP2A, TRAPPC6A, TRIM2, UBE2L6, ZDHHC6, ZNF586, ZNF783, ZNF787, ZNF79, ZNF839, ZNF862, ZNHIT2, ZNHIT3, ZNHIT6, ZP2,
ZPBP, ZRSR2, ZSCAN12, ZSCAN16, ZYX, ZZEF1
